# 6hr chlormezanone

Organism: Rattus norvegicus
Source: Enrichr library TG GATES 2020
Set type: genes differentially expressed in rat or human cells and tissues after a compound
Resource: https://toxico.nibiohn.go.jp/english/

Genes (1013):
Atp6v1b2, Msh3, Adcy6, Hspa13, Glyat, Mims2, Csk, Ccnyl1, Tnfrsf11b, Ptprd, Mbnl2, Crebzf, Smco4, Jcad, Snx27, Fmo2, Rad17, C11h21orf91, Tars1, Med31, Retreg1, Sik1, Atp1b1, Sltm, G3bp2,
Kif21a, Chmp1b, Spsb1, Slc17a2, Fam222a, Adam17, Ptpn21, Rsbn1, Fndc3b, Ccdc86, Got1, Hes6, Tsc22d3, C1h19orf12, Igfbp1, Adamts7, Kyat1, Rrs1, Cdk18, Wdr12, Vav2, Tle1, Dstl1, Epb41l5, Mt2,
Tnk2, Adra1b, Mindy3, C1h11orf24, Sec14l2, Slc41a3, Pgap2, Limk2, Hnrnpd, Pgrmc2, Wsb1, Aox1, Prkar2a, Slc29a1, Soat1, Cdkn1a, Pfkfb1, Pacsin3, Ttc3, Sdc4, Golga5, Ifngr2, Prkra, Azin1, Plekhf1,
Eif2s1, Sec22b, Ptpdc1, Bet1l, Zkscan1, Parp1, Xiap, Abhd6, Gde1, Cgn, Mrs2, Lonp2, Rcbtb1, Sorl1, Preb, Wdr26, Adh4, Pals2, Ppfia1, Akap8l, Mvd, Tmprss2, Tsku, Dnaaf9, Lima1,
Srp54a, Fzr1, Tmem86a, Utp3, Zfp612, Tuba4a, Nnmt, Ppp2r5e, GM28035, Arrdc3, Pmvk, Tat, Nifk, Gck, GM20498, Fads1, Utp14a, Ccnd2, Atrx, RGD1559600, Tyw1, Ctsl, Per2, IRGM1, Rbm25,
Acer2, Fbxl6, Parl, Dnajb9, Mcts2, Cyp3a23-3a1, Stx2, Cyp8b1, Itga7, Amacr, Dcp2, Aebp2, Hmgcs1, Man1a1, Papola, Nup98, Fam241b, Eif2ak4, Rb1, Cebpb, Tle2, Hycc2, Them4, Wdr3, Enc1,
Irf6, Dcaf13, Insig2, Asap2, Cyp3a9, Tmem97, Hykk, Tom1l2, Hectd2, Usf3, Akr1c3, Myo1b, Tppp, Thbd, Ghitm, Amotl2, Onecut2, Cadm1, Mgam, Tor1aip2, Gar1, Fdps, Polr2d, Slc25a23, LOC100361067,
Mapk6, Slc3a2, Gclm, Nampt, Sec24d, Commd2, Immt, Fads2, Hmgcr, Tent4a, Ypel5, Cdc23, Sord, Ppargc1a, Dipk1a, Hsdl2, Meis1, Lrig1, Pip4k2b, Evi5, RT1-Ba, Slc30a7, Trim5, Itsn2, Sfxn5,
Sbk1, Dnajc12, Phtf1, Plxna2, Lpar6, Rnmt, Eny2, Gmps, Elapor1, Bnip3, Rcan1, Eif2b3, Ctdspl, Adipor2, Nfe2l1, Kmo, Gpr155, Mtss1, Ddx21, Snrnp48, Zc3h11a, Nmrk1, Flad1, Plxnb2, Gpatch2,
Cyp51, Slx1b, Ecpas, Slc6a6, Hey1, Cald1, Map2k6, Smim14, Dixdc1, Msmo1, Tbl1xr1, Nqo2, Gtf3c1, Dusp6, Timm17a, Olr59, Hpgds, Exoc8, Gpd1l, Zftraf1, Slc25a12, Ldaf1, Ppcs, Inhbe, Cd47,
Frk, Cxcl12, Apbb2, Ppp1r15a, Nfyb, Tnfrsf21, Slc19a2, Gsap, Cxcl11, C10h1orf35, Ube2d1, RT1-CE16, Rprd1a, Trim36, Palm2akap2, Gadd45a, Gna12, Fam20c, Nudt4, Efna1, Atp6v1h, Gramd4, Golm1, Lenep, Slc25a29,
Awat1, Cndp1, Zmym5, Grem2, Spring1, Gypc, Nip7, Homer1, Lrp11, Plekhg3, Pbx1, Rabep1, Nploc4, Xrcc6, Eml4, Fkbp5, Dusp19, Carhsp1, Rpp40, C13h1orf115, Zcchc24, Rab32, Ube2h, Scfd1, Fam8a1,
Zfp780b, Atrn, Hdhd3, Sdr39u1, Dock10, Hopx, Ube2f, Zfp655, Ppp1r21, Nfkbid, Mgat2, Nectin3, Pinx1, Tsen2, Nmnat3, Pcsk9, Slc28a2, C4h2orf68, Mrps2, S100a9, Mknk2, Slc46a3, Acat2, Il4r, Desi2,
Aldoa, Pnck, Trmt1l, Rtn4rl2, Asf1a, Zfp36l1, Slc35f5, Ctdsp1, Zmym6, Ip6k2, Slfn5, Ndel1, Sestd1, Irgm2, Tyk2, Fabp5, Utp25, Ssr3, Lamtor3, Tmem218, Khnyn, Pdzrn3, Flcn, Slc9a6, Zfhx3,
Lurap1l, Stxbp6, Myorg, Lamc1, Wdr43, Plekhb1, Ak4, Arih2, Cdip1, Kif16b, Cipc, Chlsn, Pnpla3, Plcxd2, Ddx17, Srgap2, Eif4e3, Pdcd4, Ctps1, Cdc50b, Aass, Psip1, Ethe1, Arfgap3, Nfat5,
Acacb, Tm7sf2, Zfp639, Rxrg, Rbm4b, Paqr7, Cpap, Stk38, Zbtb38, Oaf, Tbrg4, Ufd1, Ralgps2, Cobl, Manf, Sephs2, Pptc7, Aspg, Cndp2, Gtpbp4, Stat1, Il17ra, LOC100912167, Bcl3, Drgx,
Cirbp, Apobec1, Gskip, Slc25a25, Tent5a, Nop2, Wasl, Klc1, Hnrnpdl, Tsc22d1, Chordc1, Man1a2, Dcaf11, Smad3, Itsn1, Id2, Actn1, Lmo7, Heatr3, Gyg1, Taf1d, Rrp12, Ranbp2, Odc1, Reps2,
Glt8d1, H2AW, Ndufaf4, LOC100912041, Ing1, Trmt61a, Zfp213, Sec23b, Fitm2, Eef2k, Slc34a2, Pkp4, Tgfbr2, Klf16, LOC102555928, Zfc3h1, Cxcl1, Snx25, Tardbp, Slc13a4, Srxn1, Spryd7, Fbxo46, Zfpm1, Lilra5,
Cemip, Zfp800, Mid1ip1, Ift25, Pvr, Gramd2b, Ago1, Rbms1, Igtp, Fbxo27, Nr1h3, Peli2, Tra2a, Mpg, Lmnb1, Tmem150a, Dnajb1, Zfyve21, Fbxo30, Zfp207, Trmt6, Cyb561a3, Mgat4b, Tmed9, Pak1ip1,
Spg21, Hnrnpm, Pabpn1, Pla2g12a, Nr3c1, Pxmp4, Slc16a6, Hsd17b7, Hhex, Gprc5c, R3hdm2, Igfbp2, Hagh, Trub1, Smoc1, Nfe2, Prkd3, B4galt1, Dph5, Rnpc3, Slc25a15, LOC102549942, Abcc3, Pspc1, Ablim3,
Cldn25, Eif3d, Bpnt1, Gkap1, Pfkfb3, Nop58, LOC102555617, Mfsd2a, Pomk, Etf1, Trib3, Tbc1d15, Emc6, Tcerg1, Magi3, Usp21, Lrrc8c, Nav2, Scnn1a, Sdad1, Pcsk6, Dnaaf10, Pex11a, Noct, Chdh,
Ppfibp2, Atg13, Abhd14b, Rnf8, Adgrl1, Tifa, Xpo4, LOC102546572, Fam216a, Aqp9, Mrpl47, Apex1, Gpcpd1, Adgrl2, Tomm20, Pmepa1, Timm8a1, Coprs, Ptgis, S100pbp, Tnfaip8l1, Tspyl4, TRIM34B, Tsr1, Ppp1r10,
Rgs2, Morc3, Brix1, Shank2, Arfip1, Rassf1, Ldlr, Il33, Cnn3, Hnf1a, Nabp1, Polr1f, Sys1, Pno1, Cyp2b21, Macir, Cldn18, Dipk1c, Ankrd46, Mnd1, Rassf3, BCL2A1A, Kat14, Lss, Mthfd1,
Tmem231, Upf2, C2cd2, Tpst2, Bnip3l, LOC120102855, Etfrf1, Ttpal, Zfp697, Nolc1, Riok3, Hamp, Rsrp1, Uap1l1, Acss2, Bri3, Cflar, Ttc1, Slc6a9, Ccnl2, Slain2, Cyp26a1, Selenos, Syne2, B4galt5,
Tbc1d31, Galm, Rbfox2, Polr1e, Fdft1, Sox6, Gnl2, Gria3, MTERF1A, Slf2, Slc49a4, Mdm2, Tdrd7, Cpne3, Wipi2, Nacc2, Fabp7, Gab1, Ifnar2, Ptrh2, Bhlhe40, Asl, Plin3, Kng2, Eif1ad,
Cep70, Lasp1, Raph1, Fkbp4, Ugdh, Zbtb4, Pdp2, Fabp12, LOC102547700, Dcaf17, Fasn, Ccn2, Tcf7l2, Eola1, Lgalsl, Ppdpf, Cgnl1, Tmem127, Foxa2, Fahd1, Arhgap6, Pld1, Rab3gap1, Inhba, Trim47,
Daam1, Cinp, Sf3a1, Zfand2a, Ptprf, Orai3, RT1-S3, Tmem140, Pacsin2, Anks1a, Caprin2, Ankrd33b, Rufy3, Tbl1x, Fmo3, Glyctk, Anpep, Pawr, Cux2, Fem1c, Dspp, Sdc1, Psmd12, TCPM1, Slc38a2,
Xylb, S1pr1, Sds, Idh3g, Smc6, Nat8f4, Armc9, Rab5a, Gas5, Hdac11, Vasn, Ncald, Por, Lims1, Adgrf5, Slco2b1, Aldh5a1, Rnf139, Thoc5, Scnm1, Scly, Il6st, Sorbs1, Pcbp4, Chek1,
Chmp4c, Prxl2c, Heatr1, LOC100909928, Prkaa1, Ciapin1, Cc2d2a, Idi1, St3gal6, Ctdsp2, Map3k20, Snap23, Hars1, Gas6, Ppil4, Cdc37l1, Impact, Wwc1, Zeb2, Btbd6, Ddb2, Fn3k, Ppp4r2, Rmi1, Plaa,
Mex3b, LOC100909491, Ca14, Efna5, Sik2, Osbpl11, Ltbp4, Irf2bp2, Timm9, Irf1, Id4, Pdxkl1, Nars1, Btbd2, Mtfmt, U2af1, Coa7, Fer1l5, Rhof, Macrod2, Tcea3, Ccng2, Trim26, Lsm10, Cdc42ep4,
Rcbtb2, Rack1, Enpp2, Polg2, Mllt10, Atad3a, LOC102546784, Fchsd2, LOC100911627, Nr0b2, Nfib, Gpam, Rassf4, Slc22a8, Atl3, Slc25a45, Gtf2f1, Rt1-ec2, Ciao1, Zfp874b, Ubxn4, Jam3, Itgb5, Bdh1, Eif1a,
Erg28, Slc25a28, Gga2, Hlcs, Rtp3, Slc43a1, Lama3, Klhl7, Rcor1, Nsdhl, Rraga, Prdm10, Fnbp4, Adamts1, C5h1orf210, Veph1, Ppp1r3b, Scoc, Cd14, Rars1, Zfp367, Arhgap42, Tex2, Dram1, Rnf141,
Skil, Pcmtd2, Cry1, Maged2, Slc35b4, Abhd13, Slc25a33, Gpr137b, Gadd45b, Zdhhc23, Traf4, Xk, Zfp770, Acvr1c, Ube2b, Slc25a32, Rnf19a, Syncrip, Ugp2, Chac2, Sgms1, Slc35e1, Abcc4, Tmed3, Ncdn,
Abcb1a, Rell1, Gucy1b2, Zscan12, Znrf2, Afp, Rpusd4, P4ha1, Micu3, Mturn, Eef1e1, Tp53inp1, Exosc3, Ube2n, Bop1, Tap1, Lrp5, Ftsj3, RBM12B1, Purg, Lrrc59, Aqp8, Gipc3, Lpin1, Cks1b,
Etnk2, LOC102551991, Hccs, Ppif, Fn3krp, Rfx7, Phtf2, Rint1, Dact2, LOC100912151, Ptgr2, Vcpip1, Tfrc, Abhd5, Irx1, Zfp467, Klhl18, Foxred1, Armc1, Igf2bp3, Lin7a, Dipk2a, Slc35b1, Helz2, Cebpz,
Tmcc3, Srsf2, Pold3, Pex16, Palmd, Pla2g4a, Otud6b, Tgfb3, St6galnac4, Itpr1, Snx24, Anks4b, Gpat4, Aco2, Fam89a, Sh2d4a, Arhgap26, Mgp, Utp15, Gid4, Pak3, Lpin2, Nol8, Esrrg, Psmc6,
Ptdss2, Brd10, Psmc5, Dhcr7, Slc12a7, Serpinb9, Cct8, Eif4ebp3, Csgalnact1, Ifrd1, Golph3l, Ptger3, Coq10b, Igip, Dapk1, Taok3, Son, Fnip2, LOC100912602, Hrk, Pxylp1, Edem1, Rnf170, Swsap1, LOC102546432,
Dhdds, Lyst, Ghrl, Mcm9, Nfe2l2, Rhob, Mdh1, Smagp, Rapgef4, Sh3rf1, Ube2g2, Amigo3, Serinc5, Smlr1, Psd3, Omd, Slco1b2, Mink1, Klf12, Pabpc1l2a, Cggbp1, Tgm2, Dclre1a, Grk5, Rtn4rl1,
Mtmr12, Arl11, Trim14, Dnajc30, Ripk4, Ppat, Hsd17b2, Numb, Dgkz, Madd, C1h19orf48, Psmd9, Snx16, Znrf3, Shc1, Epb41, Rab40b, Tbc1d14, Extl1, Optn, Slc22a23, Cldn3, Ppm1k, Pank3, Acly,
Cdh2, Eva1a, Asb5, Rabgap1, Cpt2, Stom, Atl2, Kank1, Zfp593, Nop56, Fam204a, Flii, Senp7, Mpdz, Eef1akmt2, Polr3e, Chchd4l1, Txnrd1, Ehbp1, Scap, Mybbp1a, Bhlha15, Nt5e, Ufl1, LOC102554026,
Slc1a4, Bmf, Hck, Gpatch4, Wdtc1, Dcaf7, Ltv1, Coro1a, Spsb4, G0s2, Kank2, Gemin4, Sh3bgrl2
